Organism: Homo sapiens
Source: Enrichr library LINCS L1000 Chem Pert Consensus Sigs
Set type: genes differentially expressed after treatment with a drug or compound
Resource: https://maayanlab.cloud/sigcom-lincs/#/Download

Up-regulated or higher (245):
ABHD4, ACAA2, ACAT2, ACOT7, ADAT1, ADM, AGA, AK4, AKAP7, AKR7A2, ALB, ALDOA, ANO1, ANXA10, ANXA6, APOA1, ARG2, ARL6IP1, ARMCX2, ARPC5, ATF3, ATP6V1D, AZGP1, B3GNT2, BANK1,
BARD1, BBOX1, BCHE, BHMT, BLNK, CA2, CAND1, CAPG, CBFB, CBR3, CCKBR, CCN1, CCR7, CD200, CD27, CD3D, CD40, CD58, CD79A, CDC42, CDK14, CH25H, CKS2, CLEC11A, CLIC1,
COQ8A, CORO1C, COXFA4L2, CPE, CREB1, CRIPT, CRYAB, CSRP2, CTSV, CXCL2, CXCL3, CYP1A2, CYP3A4, DAAM1, DCPH1, DEFB1, DIO1, DIPK1A, DNASE1L3, DNMT3B, DNTT, DOK5, DUOX2, EAPP, ECM1,
EDNRB, EGLN3, EGR2, EIF5, EIF5A, ELF5, ENPP1, ENTPD1, ERH, ESR1, EXOC5, EZR, F2RL1, FABP7, GALNT1, GDI2, GLIPR1, GPATCH2, GPHN, GPM6B, GPX2, GRAMD1C, GSTM3, GSTO1, GSTP1,
GSTT1, GUCY1B1, HERC6, HEY1, HGD, HLA-DQA1, HMGCS2, HSD11B1, HSDL2, HSPA4L, ID1, ID3, ID4, IFI16, IFI6, IL7R, IQGAP2, IRF9, IRS1, ITGA4, ITIH2, ITM2A, ITM2C, JARID2, KCNJ16,
KIF14, KIF5C, KLF6, LAP3, LASP1, LBH, LCK, LCP1, LIPT1, LRP2, LSM5, LYPLA1, MAL, MAP1LC3B, MAP2K6, MARCKSL1, MATN2, ME2, MED7, MFAP3L, MMP1, MS4A1, MSMO1, MT1E, MT1F,
MT1G, MT1H, MT1HL1, MT1X, NELL2, NHERF1, NMD3, NPR3, NREP, NRIP3, NTS, NUCKS1, OXTR, PCK1, PDZK1, PFKL, PGAM1, PHLDA1, PLIN2, PLK1, PLVAP, POLE2, PPP1R13B, PRKCB, PRKCQ,
PRPF4, PSMA2, PSMB3, RAD23B, RAMP3, RAP1B, RAP2A, RARRES2, RASGRP1, RBP1, RBPMS, RCAN1, RIDA, RMDN1, RNASET2, RND3, RNF128, RRAS2, SCGB1D2, SCGB2A2, SDC2, SELENBP1, SELL, SERPIND1, SERPINE2,
SH3BGRL, SIRT3, SKAP2, SLC16A1, SMYD2, SNX5, SOWAHC, SPATS2L, SPP1, SRGN, SSBP2, ST3GAL6, ST6GALNAC2, STAP2, STK17A, STUB1, SUB1, SUMO3, TBXA2R, TCEAL4, TEX10, TEX30, TF, TFF1, TFF3,
TFPI, TMEM14A, TMEM176A, TMEM176B, TPM4, TRH, TSPAN13, TSPAN5, TXNDC9, TXNIP, VAMP8, VAV3, WASHC4, WEE1, WNT5A, YWHAH, ZNF266, ZNF274, ZNF432, ZSCAN18

Down-regulated or lower (246):
DEGS1, ATP1A2, CEACAM6, FABP4, ADGRE5, PRTN3, ST14, KANK1, GPR88, GPNMB, CUX1, GPI, E2F2, CCDC86, S100P, DMPK, ACTG2, REXO2, CRISP3, GABRA5, TSPAN8, CILP, EEF1D, EXT1, GTF2IRD1,
TGFBI, DES, GRINA, PLPP2, TACC2, TPPP3, NINJ2, LIMCH1, CD55, FIS1, B4GALT5, POLR2I, NXN, FBLN1, AXL, USP33, AHNAK2, HSF1, MFAP5, CDK19, MET, PLA2G4C, PMP22, CALB1, PAM,
SYNE1, PRPF8, PTGES, MSLN, TSPAN1, SCNN1A, LPIN1, AQP3, ABCC3, SAT1, UQCRFS1, STIMATE, SLIT2, GREM1, C3, C1S, PEG10, CD163, ATP2A2, MTUS1, ALDH3B1, NUSAP1, PDGFRL, TM4SF1, REG1A,
ALDH1A3, SVEP1, UBE2G1, NVL, DNAJA3, SFRP4, TPM2, LPAR1, CYC1, DCLK1, LOX, METRN, TRIM16, DLD, AKR1B1, SLC16A6, PERP, SCRIB, KLK3, WBP11, PDHX, EEF1A2, PLAU, PAXIP1, AOPEP,
HIGD2A, C2CD5, PLXNA1, TMC5, CSTA, POLR1D, TPCN1, REPIN1, TGM2, COLEC12, KLK2, SLC35F2, ALDH1A1, CFB, CCL8, SORBS1, BAG1, OXA1L, GULP1, PXDN, COCH, CAMK2B, JADE2, BCR, SEMA3C,
C5AR1, GNA11, SOD2, EIF1AY, ITGAM, CEACAM5, NMU, TMEM147, RNASE1, SOX11, OSBPL10, SIRPA, ELANE, MYLK, PNISR, CANT1, IL1R2, RUNX1T1, TNFAIP2, AKAP9, RRAGD, SLC1A3, USP3, PILRB, ADARB1,
TRIM29, FZD2, CHAC1, PTN, BTBD3, PRKAR2B, CLEC2B, NRN1, PRG2, MYH11, ABCC10, TLR4, CTSG, AKAP1, DCN, MEIS1, PDE10A, GPD1L, ST6GALNAC5, RNASE3, DMXL2, FBN2, CLIC5, VSIG4, MS4A6A,
CCNB2, DOCK4, NUAK1, CCL18, PPP1R1A, PRAME, CPSF1, ADAMDEC1, AZU1, HMOX1, AGTR1, SPOCK1, PPL, FLNC, CFD, SREBF1, SLC35E2B, LCN2, CP, SIGLEC1, NDUFS8, MYO5C, ANKRD11, DPAGT1, SLC75A1,
SOBP, ACOT9, ZNF652, GNAS, TBL1X, ARPP19, SGCE, RRM2, MMD, ADIPOQ, ASPN, MEIS2, G6PD, PUF60, LRIG1, ANXA3, PAEP, ABCC1, SCD, SLPI, IRS2, KLF5, ANKRD27, AKR1B10, TNXB,
MUC16, LRRC17, SMTN, SPATA20, IPO13, ANK2, CASD1, PRUNE2, MELK, LPP, C3AR1, PFKM, ALDH3A2, OGN, AKAP12, DST, PLN, APOD, LMO3, MRPS2, SVIL

Gene set: Epinastine
